# Citalopram

Organism: Homo sapiens
Source: Enrichr library LINCS L1000 Chem Pert Consensus Sigs
Set type: genes differentially expressed after treatment with a drug or compound
Resource: https://maayanlab.cloud/sigcom-lincs/#/Download

Up-regulated or higher (246):
ABCG2, ADGRF5, AFP, AK4, ALB, ALOX5AP, AMIGO2, ANOS1, ANXA1, ANXA10, AP1S1, AP1S2, AP3M2, APOA2, AQP4, ARHGAP15, ARHGDIB, ARPC5, ASCL1, ASRGL1, ATAD2, ATP5F1C, ATP6V1D, AUTS2, B3GNT2,
BAMBI, BBOX1, BCAT1, BCL2, BEX1, BHLHE41, BIRC5, BPI, CA2, CALD1, CAMP, CAP2, CASP10, CBFB, CCNA2, CCNC, CCNG1, CCT4, CCT5, CD200, CD52, CD58, CD59, CDC42, CDC42EP3,
CDCA3, CDCA4, CDH2, CDH3, CEACAM1, CEACAM8, CFI, CHEK1, CKAP2, CLC, CLEC5A, CNN3, COL1A2, CTSZ, CX3CL1, DEFA4, DEPDC1, DHFR, DIPK1A, DKK1, DLC1, DLGAP5, DMAC2L, DNAJB6, DNTT,
DOK5, DPYSL3, EDN1, EIF2S1, EIF5, EIF5A, ELF5, EMCN, EML4, ENC1, ENG, ERH, ESM1, ESR1, EVI2A, EXOC5, FABP7, FGFR3, FLT1, FOLR1, FOXC1, FOXG1, FTO, FZD6, GAP43,
GASK1B, GATC, GIMAP6, GINS2, GJA1, GLIPR1, GMFG, GNA15, GOT2, GPER1, GSTO1, HACD3, HAT1, HEY1, HOMER1, HOPX, HP, HSPA8, HSPD1, ID4, IDE, IFRD2, IL1RAP, ITGA6, ITGB1BP1,
ITGB6, KCNF1, KCTD12, KCTD20, KDM3A, KIF20A, KIF23, KLHDC3, KPNA3, LAMA4, LAMP3, LAPTM5, LEPROT, LPAR6, LPL, LRRC17, LRRN3, LYN, LYPD1, MAD2L1, ME2, MELK, METRN, MICAL2, MMP8,
MPO, MREG, MRPL3, MRTO4, MS4A3, MYH10, NDNF, NDUFAB1, NEK7, NKX2-1, NME4, NRIP3, P3H2, PADI2, PAICS, PAPSS2, PCYOX1, PDLIM3, PEA15, PEX2, PGAM1, PGK1, PLAT, PLK1, PLK2,
PLS3, PMP2, PNO1, PODXL, POLE2, POLE3, POSTN, PRG2, PRKCH, PRKD3, PSMA1, PSMA6, PTX3, PUDP, RAB23, RAB5C, RAD1, RADX, RAI14, RCAN1, RDX, RFC3, RGCC, RGS10, RGS4,
RGS5, RPA3, RRM2, S100A12, S100A7, S100B, SELENOW, SELL, SERPINA5, SET, SFTPA2, SFTPB, SFTPC, SFTPD, SHCBP1, SLC25A46, SLPI, SNRNP25, SNRPB, SNX5, SORBS2, SORL1, SP140L, SPARC, SPC25,
SRPRB, STUB1, SUMO3, TACSTD2, TAF9B, TF, TFRC, THBS1, TIMM8B, TM4SF1, TNFRSF12A, TOR1A, TPM4, TREM1, TXNDC9, VAMP8, YIPF5, YWHAB, YWHAE, ZNF512B, ZWILCH

Down-regulated or lower (245):
ABCG1, ABHD6, ACADVL, ADAMDEC1, ADGRG2, ADIRF, AGTR1, AHNAK2, AKR1B1, AKR7A2, ALAS2, ALDH1A1, ALDH1A3, ALDH3A1, ANPEP, AOX1, APOD, ARAP1, ARHGEF40, ASNS, ASS1, BASP1, BCOR, BIK, BLNK,
BRD4, BSCL2, BTG1, BTG2, C1R, C1RL, C1S, C2, C2CD2, CALML4, CAPG, CAPN1, CCL13, CCL18, CCL19, CCN3, CCNG2, CD44, CD81, CD9, CDC20, CDH17, CDKN1A, CDKN1C, CEACAM5,
CFB, CFD, CFTR, CHRDL1, CLCA1, CLU, COL14A1, COL7A1, CPS1, CPT1A, CRISPLD2, CTSC, CTSK, CTSL, CXCL14, CYP26B1, DCLK1, DDAH2, DDIT4, DDX3Y, DEFA5, DEFA6, DHRS7, DNAJC12, DNM1,
DPT, DSP, EIF1AY, ENO3, ENPP2, EPCAM, EPHB2, ETS2, F13A1, FABP5, FADS2, FAM110B, FBLN1, FBN2, FBXL12, FKBP11, FKBP2, FOXO4, FUCA1, GNAI1, GOLIM4, GOLM1, GPNMB, GPX2, GREM1,
GTF2IRD1, HMGB3, HMOX1, HSPA1A, HTATIP2, IFITM1, IFITM3, IGFBP2, IGFBP4, IGFBP5, IGFBP6, IL1R1, IRS2, ISLR, JUNB, KANK2, KDM5D, KIAA0930, KLF10, KLF11, KLF4, KLF5, KLHL21, KRT20, KRT8,
LGALS4, LGR5, LPAR2, LRFN4, LRP10, LSM5, MAB21L2, MAF, MAOA, MAPKAPK5, MAST2, MCOLN1, MEIS1, MFAP4, MICAL1, MID1IP1, MMP3, MT1E, MT1F, MT1G, MT1H, MT1HL1, MT1X, MT2A, MTCL1,
MUC1, MUC13, MUC2, MYO1D, NBL1, NBPF10, NDUFV1, NFIL3, NOTCH1, NOTCH2NLA, NUMA1, NUPR1, OLFM4, OSR2, PBXIP1, PCBP4, PCSK5, PER1, PHYH, PLA2G2A, PLA2G7, PLAGL1, PLD3, PLS1, PLTP,
PPL, PPP1R15A, PPP3CA, PRSS3, PTCH1, PTPN2, RABEP2, REG1A, REG1B, REG3A, RELB, RGS2, RRBP1, RUNX3, S100A11, S100A14, S100A4, SAT1, SCAND1, SCNN1A, SCPEP1, SCUBE2, SELENOP, SERPINE2, SERPINF1,
SERPING1, SERPINI1, SETBP1, SF3B2, SIK1, SLC2A6, SLC4A1, SLC7A8, SOD2, SPARCL1, SPOCK1, SPON2, SRPX, STAB1, STK39, SYBU, SYT1, TAP1, TBC1D16, TBX3, TCF7, TFF1, TFF3, TGFBI, TGIF1,
TIMP1, TIMP4, TM7SF2, TMEM100, TNFAIP2, TSC22D3, TSKU, TSPAN4, TSPAN8, TST, TUBB4A, UCP2, UPF3A, UPF3B, VAT1, VSNL1, WDR13, XBP1, ZNF185, ZZEF1
